# Pioglitazone Gentamicin Ototoxicity Affecting GSE158431 2

Organism: Mus musculus
Source: Enrichr library RNAseq Automatic GEO Signatures Mouse
Set type: genes differentially expressed between conditions of a GEO RNA-seq study

Up-regulated or higher (250):
Ipo8, Srp9, Ints8, Usp50, AU041133, Csrnp2, Gpatch11, Tmem18, Slc25a40, Fam161b, Zfp369, Mapda, Sclt1, Entpd5, Amacr, Lcmt1, Ints9, Vrk2, Tut7, Ercc5, Hadha, Gm2810, Tmem9b, Ccdc117, Unc50,
Faim, Mipep, Gm13736, Ankrd26, Zfp772, Avl9, Hltf, Cenpw, Sod1, Prmt9, Donson, Angptl4, Abhd15, Nit2, Ahi1, Ppp3cc, Lamtor4, Dnajb1, Hmgn2, Gucy2g, Gpn3, H2bc4, Snx14, Tmed4, Ttf2,
Gm14411, Nfya, Ahsa2, Phaf1, Mrpl49, Trnau1ap, Nfs1, Rpap2, Dnajb13, Tmem87b, Terf2ip, Zfp287, Or8b53, Nudt13, Lcor, Stk38l, Cep78, Hsdl2, Man1a2, Mrpl39, Myo1a, Acadl, Rbak, Ccp110, Cspp1,
Fbp2, Slc25a14, Tdp1, Tmx4, Ercc4, Gm14387, MARC2, Zfp866, Aplp2, Golga1, Gm21874, Lin54, N4bp2l1, Hsf2, Ttll5, Otulinl, Gm14410, Zfp871, Hexim1, Pex26, Adat2, Sp4, Ppp6r3, Timm8b, Sgtb,
Cpt1a, Pms1, Insm2, A3galt2, Tm2d2, Rwdd2a, Nfatc2ip, Gm13199, Cdk12, Gnpda2, Mrps23, Klhl12, Zfp454, Coq3, Atg12, Fancm, Brms1l, Zfp952, Gm8707, Zkscan16, Cep350, BC023829, Gm14391, Gm20474, Trappc11,
Edrf1, Gm8173, Tdp2, 3110053B16Rik, Fra10ac1, Tmem177, Zfp251, Kdm1b, Gm6611, Ufl1, Col20a1, Pstk, Taf2, Tigd2, Brd10, Pomk, Ccdc186, Ulk2, Uhmk1, Cd320, Creg1, Bltp1, Dcun1d2, Tsx, Taf1,
Gm43058, Golm2, Gtf2h4, Gm15539, Rab40b, Fbxo38, 2610005L07Rik, Ero1b, Snupn, Dffa, Ripk1, Nkap, Usp33, Pigyl, Hgsnat, Diablo, Hagh, Pag1, Zscan21, Zfp108, Zfp672, Cep135, Stard7, Ddhd2, Poln,
Dennd6a, Kif3a, Ostm1, Ranbp6, Chchd7, Tusc2, Ccdc93, Usp45, Triap1, Ngly1, Gxylt1, Gosr1, Atp8a1, Hsd3b9, Gm21992, Smc5, Plekha8, Cisd1, Rbm4b, Usp8, Poc5, Dtnbp1, Taf5, Uimc1, Heatr5b,
Zswim7, Mtmr1, Ctr9, Lrp11, Cep192, Klhl28, Ints13, Gm14421, Chchd2, Ccne1, Upf3b, Habp4, Abhd6, Brap, Gm7707, Mycbp2, Helq, Fig4, Zfp346, Nrdc, Suox, Gm14401, Mcm9, Commd6, Spr,
Vps33a, Poglut2, Cog6, Zfp1005, Lrrc57, Zfp763, Arl13b, Oga, Strada, Gyg1, Ubr3, Slf2, Gm10323, Cln5, Gspt2, Rnf114, Med23, Rpain, Top6bl, Ccdc126, Gm13237, Nphs1, Acadvl, Zfp963, Ubac1

Down-regulated or lower (249):
Pid1, Pthlh, Slitrk3, Cspg4, Vstm2a, Nos1, Runx1, Ptpre, Pllp, Ccnd1, S100a4, Adamts16, Mmrn1, Pcp4l1, Gm7452, Acta2, Adamts14, Cpne7, Nr1h4, Krt80, St6galnac2, Gap43, Lrtm2, Myo16, Palld,
Olfml3, Dner, Slitrk2, Sema3b, Celf4, Iglon5, Rin3, Ncmap, Ston2, Igsf5, Gria3, Atp2b2, Edn2, Chd3, Trpc6, Spata13, Nrp2, Tmem238, Slc7a7, Kcnh2, Pdlim4, Slpi, Fgd3, Sdc3, St3gal4,
Crispld2, Gm10118, Lrig1, Mrgprf, Fndc3b, Cdh3, Fyb1, Tmem40, Ehf, Actb, Plxnb3, Serpinb1a, Col6a3, Gm7347, Vim, Ppp1r27, Pde9a, Prrt1, Tspan7, Arhgef33, Misp, Tmem200a, Zfp1010, Tgfb1i1, Prss35,
Kcns1, Sgcg, Tnxb, Rhoc, Plppr5, Adamtsl2, Eml1, Gpr83, Pcyt1b, Pcsk2, Csmd1, Slc29a1, Acsbg1, Sh3rf2, Col11a1, Parp3, Arid5b, Abi3, Chst3, Adamts17, Akap12, Elfn1, Clic1, Tmem198b, Spata31e4,
Cntn4, Adamtsl5, Postn, Dnah9, Sytl3, Adgre5, Nedd4l, Slc22a4, Serpina3n, Abca4, Dgki, Lsp1, Oxct1, Sorcs2, Mtmr11, Lgi2, Plpp3, Ly6c1, Filip1, Nav3, Sv2b, Ahnak2, Spock2, Saxo4, Zfp536,
Hcfc1r1, Dusp18, Arhgap24, Gm19653, Fa2h, Cldn22, Htr2a, Slco3a1, Kdm8, Prrx1, Trarg1, Palm3, Gypc, Col3a1, Lpar1, Slc30a2, Ptgir, Cd180, Flna, Dlg2, E130114P18Rik, Casq2, Lrrn3, Cnn2, Sumo3,
Rgs6, Cd82, Stra6, Grm7, Diras2, Gli1, Tmc7, Prtg, Spag17, E2f8, Gimap4, Zeb2, Tnfsf10, Atp10a, Prn, Susd2, Kcnc2, Mapk11, Grik1, Ngfr, Mical1, Gm44629, Pacsin1, Mamdc2, Cdc42ep1,
Slitrk5, Srpk3, Mmp28, Ppfibp2, Hdac9, Pfkfb4, Emp3, Pde7b, Cngb1, Ank3, Pde4d, Emid1, Pakap, Fam167a, Gal3st2, Fam13c, Ociad2, Tcf4, Sorbs1, Fut2b, Cthrc1, Actg2, Gria1, AU021092, Ccn3,
Msln, Chrna4, Ptch1, Tacc2, Fxyd3, Dagla, Afap1l2, Dennd2a, Kcnj10, Ccdc9b, Pygm, Frmd4b, Etv4, Tmem26, Klrb1a, Muc1, Plau, Uaca, Wipf1, Cipc, Plp2, Mob3b, Cubn, Pex5l, Pgf,
Wfikkn2, Cxcl16, Dst, Synpo, Gm904, Aopep, Fabp5, Cldn6, Mthfr, Prkcb, Krt19, Dpysl3, Cdkl1, Aldh1a2, Musk, Akap6, Tnik, Il33, Unc13c, Thbs2, Axl, Meox1, Il10rb, Il16

Study: GSE158431
